LJP008 HEPG2 24H-vorinostat-10
Homo sapiens, Enrichr library LINCS L1000 Chem Pert

Set type: genes differentially expressed after treatment with a drug or compound
Resource: https://clue.io/

Up-regulated or higher (177):
HECA, AMIGO2, IFT57, ARG2, SH3BGRL3, H1-2, DNAJB1, CDK5RAP3, CD9, NEAT1, LTB, MT2A, MAF, VLDLR, DNM1, RGS10, GNS, HMG20B, CASP9, SLC39A6, KRT17, SPA17, CCND3, NME7, STXBP1,
HERC5, ORMDL2, TCTA, PDE6D, SERPINE1, ACBD3, THEMIS2, HBP1, RPA3, GALC, BTG2, CCNG2, IRF8, CALM1, CSRP1, PFKM, GM2A, HK1, OAT, IGF1R, ENPP4, FADS3, ARF3, MYLIP, DSE,
TUFT1, TIGAR, GLA, TPD52, PLA2G15, CAV1, UCHL1, SCPEP1, LDHB, SIX1, CHMP5, IFI6, FUCA1, EFHC1, GRN, ZDHHC6, CX3CR1, LGMN, COTL1, QPCT, TMCO1, ATP6V0D1, GNAI2, SLC46A3, ARHGEF18,
ABCF3, BMP2, LRP10, CFD, PMEPA1, MXI1, LTA4H, TPM2, PFDN6, CYLD, LIMCH1, PRPF4, SLC25A4, CHGB, FZD2, MT1H, CAB39, FOXO4, SKIC2, SNN, H2AC6, EGR1, MAPT, NEU1, TSPAN13,
NEBL, H2BC12, CDKN1C, ST3GAL5, RPS6KA1, LIPA, PALLD, WDTC1, YPEL5, GULP1, CITED2, CYB561, DRC9, ATP6V1D, H2BC12L, EZR, ABCG1, FAM117A, NHERF1, GSTP1, CDKN1A, UCP2, OSR2, NME5, IFIT1,
HSPA1A, CDC42, VIM, MT1E, STIMATE, MGST3, DHX40, HEXIM1, PNMA8A, RRAGD, TUBB2B, GPATCH8, NR4A2, ASCL1, H2BC5, CPM, H4C8, NOTCH2, ALDOC, SERPINB5, BAMBI, MMP7, PIK3CD, MLF1, CD81,
RAB31, CRISPLD2, SYT1, BNIP3L, CTBP2, RIOK3, CD24, SLC35A3, CYP1B1, VWA5A, PRKAR2B, SFRP4, MLXIP, RAB29, DOCK9, PCSK1N, SCGB2A2, TPP1, CTR9, ID2, CAP1, STX1A, WIPF2, DUSP6, TNFSF10,
HMOX1, CTSZ

Down-regulated or lower (204):
LPIN2, MSLN, EIF1AY, POLE2, CYP3A5, RARRES2, SORBS3, GLUD1, HYAL1, ANPEP, ITM2A, AK4, SLC43A3, SERPINF2, RANBP1, CEMIP, RPS4Y1, DCK, FGFR3, MAPK13, AKT1, ETFB, SERPIND1, SLC25A15, FOSL1,
RGS1, TTR, MUC16, MRPL15, HNRNPA3, CYTIP, COL18A1, ADH1C, IL1R2, TGFBI, ITGB5, FN1, TF, SPINK5, IGFBP1, CCND1, COL6A1, CDK1, TGFBR2, PLK1, RCN1, S100P, DKK1, ANP32B, IL1RN,
COL6A2, SLC2A10, MDK, TM4SF1, RPIA, ADM, CYBRD1, HOPX, DDX3Y, SERPINB2, LAMC1, KCNE4, SYNCRIP, GRWD1, HDDC2, PCBD1, AKR1B10, GSTO1, FOXM1, CDC25A, NEK3, APOH, CXCL14, GAS2, NBN,
SIAH2, GPR88, TNS3, TLCD3A, KLK10, AQP3, MAFF, CRIP1, NR1H2, ERBB3, COMT, CHD1L, BIRC5, KRT13, TPX2, APOBEC3B, HMGB2, LGALS3BP, ACAT1, RRM2, RBPMS, SERPINH1, SHMT2, CFH, GPX2,
FGA, SPTAN1, DLK1, TMPO, PPIF, SERPINA1, SYPL1, SEPHS1, RELN, CCNA2, CTSH, MAD2L1, DOCK10, CD69, EREG, PGM1, RGCC, NID1, NIBAN1, ZEB1, ATXN10, NETO2, CCNB2, BCLAF1, ECPAS,
GGH, ZBED1, BCHE, COBLL1, AMBP, ZWINT, HMGA2, APOB, VCAN, KDM5D, ITIH2, DMD, FGB, TYMS, UBE2C, MSMB, PHF11, DCTD, TP53, ACSL4, SERPINA7, NMI, IRAK1, MCM5, CAMK2N1,
CHL1, NSMAF, RIOX2, COL9A3, GLDC, SLC27A2, LDLR, CD99, ASGR2, SLC7A11, THBS2, LAMB1, DLC1, TDO2, TSPAN6, GUCY1B1, SPTBN1, ALDH5A1, NSD2, SPR, CPB2, ZMYND11, FABP5, MGST2, SUCLG2,
KIF20A, FXN, ALDH3A1, HSPD1, CASP7, SLC5A6, AEBP1, ERBB2, PBK, AHSG, LPAR1, PCSK6, SDC2, AHNAK2, CA12, ADI1, ALDH18A1, SNTB1, AUTS2, SCCPDH, INAVA, FGG, MAP4K4, ALCAM, PCLAF,
PHLDA1, APOA2, IGFBP2, SORBS2
